Gene list: sitosterol-4154
Species: Homo sapiens
Database: Harmonizome dataset CMAP Signatures of Differentially Expressed Genes for Small Molecules
Set type: small molecule perturbation
Association: gene-small molecule associations by differential expression of gene following small molecule perturbation
Measurement: gene expression by microarray

Increased expression (99):
ABCC3 ACSM5 AK2 ANK2 ATP10B BTN2A3P CASP2 CCDC81 CCL27 CFDP1 COL4A3 CR1 CRLF2 CXCL8 CYP3A5 CYTH4 DMRT1 DOCK6 DPF1 DTNB DVL2 EDA EGR2 ELF5 ELL2
EPYC FCMR FGF6 FLOT1 FOXG1 GBP1 GHRHR GLB1L GNA15 GNL3L GRIP2 GTF2H3 HLA-DPA1 HSPA6 IFNW1 JMJD6 KCNJ5 KLK7 KMO KRT17 KRT32 LAMB4 LRRC37A3 MAOA MAPK11
MAPK7 MCTP1 MED18 MID1 MIP MXD4 MYO1B NPR1 NR2E3 NUDT11 OMD OR1G1 OR2F1 PADI3 PAK4 PARVB PKN2 PLA2G6 PLK3 PPP1R37 PRPH2 PSMB2 RABGAP1 RALGPS2 RIMS3
RPL10 RUNX1 SBNO1 SCN5A SDHD SH3GL3 SLC16A4 SNCA SNED1 ST6GAL1 SULT2A1 TAAR5 TEP1 THBS1 THRB TPSG1 TTC39A USP22 XRCC2 ZBTB43 ZNF407 ZNF652 ZNF702P ZNF862

Decreased expression (99):
- ABCA7 (ATP binding cassette subfamily A member 7)
- ACAD10 (acyl-CoA dehydrogenase family member 10)
- ACTL8 (actin like 8)
- AFAP1 (actin filament associated protein 1)
- AGMAT (agmatinase (putative))
- ALS2CL (ALS2 C-terminal like)
- AMT (aminomethyltransferase)
- AP1S1 (adaptor related protein complex 1 subunit sigma 1)
- ATP6V0A4 (ATPase H+ transporting V0 subunit a4)
- BCL9 (BCL9 transcription coactivator)
- BHLHE41 (basic helix-loop-helix family member e41)
- C1QTNF3 (C1q and TNF related 3)
- CA5BP1 (carbonic anhydrase 5B pseudogene 1)
- CACNA2D2 (calcium voltage-gated channel auxiliary subunit alpha2delta 2)
- CAMTA1 (calmodulin binding transcription activator 1)
- CCDC121 (coiled-coil domain containing 121)
- CCDC68 (coiled-coil domain containing 68)
- CDC42EP1 (CDC42 effector protein 1)
- CLDND1 (claudin domain containing 1)
- COQ8B (coenzyme Q8B)
- CUL9 (cullin 9)
- CWF19L1 (CWF19 like cell cycle control factor 1)
- DBF4B (DBF4B-CDC7 kinase regulatory subunit)
- ENO3 (enolase 3)
- FAM186A (family with sequence similarity 186 member A)
- FBXO2 (F-box protein 2)
- FILIP1L (filamin A interacting protein 1 like)
- FKBP10 (FKBP prolyl isomerase 10)
- FLJ22184
- FUT1 (fucosyltransferase 1 (H blood group))
- GEMIN8 (gem nuclear organelle associated protein 8)
- GPR157 (G protein-coupled receptor 157)
- GPRC5D (G protein-coupled receptor class C group 5 member D)
- GRPR (gastrin releasing peptide receptor)
- H2AC13 (H2A clustered histone 13)
- HDAC11 (histone deacetylase 11)
- HNRNPA3P1 (heterogeneous nuclear ribonucleoprotein A3 pseudogene 1)
- HROB (homologous recombination factor with OB-fold)
- HYI (hydroxypyruvate isomerase (putative))
- IRF2BP1 (interferon regulatory factor 2 binding protein 1)
- ITGA3 (integrin subunit alpha 3)
- KCNQ3 (potassium voltage-gated channel subfamily Q member 3)
- KLF3 (KLF transcription factor 3)
- KMT5A (lysine methyltransferase 5A)
- LHX1 (LIM homeobox 1)
- LOC257152
- LRRC61 (leucine rich repeat containing 61)
- LY6G6C (lymphocyte antigen 6 family member G6C)
- MACF1 (microtubule actin crosslinking factor 1)
- MAP3K8 (mitogen-activated protein kinase kinase kinase 8)
- MCOLN1 (mucolipin TRP cation channel 1)
- MDM4 (MDM4 regulator of p53)
- MICAL1 (microtubule associated monooxygenase, calponin and LIM domain containing 1)
- NDE1 (nudE neurodevelopment protein 1)
- NDOR1 (NADPH dependent diflavin oxidoreductase 1)
- NECAP2 (NECAP endocytosis associated 2)
- ODAD2 (outer dynein arm docking complex subunit 2)
- OR1D2 (olfactory receptor family 1 subfamily D member 2)
- OR2B6 (olfactory receptor family 2 subfamily B member 6)
- PADI1 (peptidyl arginine deiminase 1)
- PARG (poly(ADP-ribose) glycohydrolase)
- PCDHB3 (protocadherin beta 3)
- PGPEP1 (pyroglutamyl-peptidase I)
- PIK3R2 (phosphoinositide-3-kinase regulatory subunit 2)
- PIP5K1A (phosphatidylinositol-4-phosphate 5-kinase type 1 alpha)
- POMT2 (protein O-mannosyltransferase 2)
- POPDC3 (popeye domain cAMP effector 3)
- PPP2R3B (protein phosphatase 2 regulatory subunit B''beta)
- PRELID3A (PRELI domain containing 3A)
- PXN (paxillin)
- RNF39 (ring finger protein 39)
- RNPEPL1 (arginyl aminopeptidase like 1)
- ROBO3 (roundabout guidance receptor 3)
- RPAP1 (RNA polymerase II associated protein 1)
- SIX1 (SIX homeobox 1)
- SKI (SKI proto-oncogene)
- SLC52A1 (solute carrier family 52 member 1)
- SLC5A5 (solute carrier family 5 member 5)
- SLC8B1 (solute carrier family 8 member B1)
- SPINK4 (serine peptidase inhibitor Kazal type 4)
- STK16 (serine/threonine kinase 16)
- SYNC (syncoilin, intermediate filament protein)
- TAB1 (TGF-beta activated kinase 1 (MAP3K7) binding protein 1)
- TET3 (tet methylcytosine dioxygenase 3)
- THBS3 (thrombospondin 3)
- TNRC6B (trinucleotide repeat containing adaptor 6B)
- TOP6BL (TOP6B like initiator of meiotic double strand breaks)
- TPCN1 (two pore segment channel 1)
- TRAIP (TRAF interacting protein)
- UPK3B (uroplakin 3B)
- VGF (VGF nerve growth factor inducible)
- WDR33 (WD repeat domain 33)
- WDR4 (WDR4 tRNA N7-guanosine methyltransferase non-catalytic subunit)
- XYLT2 (xylosyltransferase 2)
- ZBTB6 (zinc finger and BTB domain containing 6)
- ZNF532 (zinc finger protein 532)
- ZNF580 (zinc finger protein 580)
- ZNF750 (zinc finger protein 750)
- ZSWIM1 (zinc finger SWIM-type containing 1)
